Organism: Homo sapiens
Source: Enrichr library Disease Perturbations from GEO
Set type: genes differentially expressed in disease samples or models against controls
Resource: http://www.ncbi.nlm.nih.gov/geo/

Up-regulated or higher (239):
AADAC, ABAT, ABHD2, ACADVL, ACP3, ADH5, ADRA2A, AIG1, ANKRD13A, ANXA9, AOC1, APLP2, APP, AR, ARFGEF3, ARFIP1, ARHGAP18, ARHGAP6, ARHGEF26, ARHGEF3, ARMCX3, ARMCX6, ASMTL, ATP2B1, ATP6V1G2,
B3GALT4, BIK, BMX, BNIP3L, BORCS7, BTG1, BTN3A2, BTN3A3, C1orf116, CASTOR1, CCDC28A, CCDC78, CCNG1, CD274, CNGA1, COL5A2, COLEC12, CPE, CPQ, CREB3L4, CST1, CTBS, CTNNA2, CTNNB1, CYB561A3,
CYP39A1, CYSTM1, DAB1, DDO, DEFB132, DENND1A, DIO1, DMXL1, DTX3L, DYNLT3, ECI2, EDEM3, ELMO3, ELOVL7, EMB, EMBP1, ENPP5, EPHX2, FAM117A, FAM13B, FAM177A1, FAM8A1, FHOD3, FLRT3, FLVCR1,
FYCO1, GABARAP, GASK1B, GCH1, GGTLC3, GHR, GIMAP2, GLUD1, GNG12, GOLGA8B, GOLGA8H, GOLPH3L, GPC6, GTF2H2B, GZMH, HADHB, HINT3, HMGCS2, HNRNPU, HPN, IDH1-AS1, IL1RN, IRX3, KCNN2, KIFC2,
KLK2, KLK4, KRT20, KRTAP3-3, KYAT3, LAMC1, LAMP2, LCP1, LDHD, LINC01003, LOC100133039, LOC100190986, LOC100286909, LOC100287005, LOC100287572, LOC100506395, LOC100506762, LOC100506948, LOC101926996, LOC286189, LOXL1-AS1, LPP-AS2, LRRN1, LRRTM1, MAGED1,
MALL, MANEA, MATN2, MGC70870, MINAR1, MLEC, MME, MOV10, MRPL36, MTMR6, MUC6, NAPEPLD, NCOA4, NDRG3, NINL, NIPAL2, NKX3-1, NRG3, NUDT19, OR51E1, OR51E2, ORAI3, P3H3, P3H4, PBLD,
PCDH11Y, PCYOX1, PDZK1IP1, PEX19, PGR, PIERCE2, PIGH, PIGR, PIK3R1, PIP4P2, PLA2G2A, PLEKHH1, PLGLA, PLGRKT, PLPP1, PMEPA1, PNRC1, POU6F2-AS2, PPP3CA, PRUNE2, PTTG1IP, RAMP1, RCAN2, REPS2, RHOU,
RLN1, RNF13, RNF149, RPS27L, RRAGA, RRM2B, RSPH1, RTL8C, SAR1B, SELENOP, SEPTIN6, SERINC5, SERP1, SESN1, SIDT2, SLC30A4, SLC44A4, SLC45A3, SLURP1, SNHG8, SNX3, SOAT1, SPATA20, SPHAR, SPON2,
STEAP2, STON1, SYNE3, SYNGR3, SYT17, SYT4, TACR2, TAX1BP3, TGM3, TM7SF2, TMC4, TMCO1, TMEM106B, TMEM178A, TMEM192, TMEM267, TMEM268, TMEM38B, TMEM45B, TMEM87B, TMPRSS2, TP53INP1, TRBV10-2, TSPAN31, TSPYL4,
TSTD1, TTC19, TXNIP, UBE2E3, USP9Y, WASF1, WDFY1, WIPI1, WNT5A, ZCCHC24, ZG16B, ZHX1, ZNF177, ZNF268

Down-regulated or lower (361):
ABCG2, ACOT7, ACYP1, ALYREF, ANLN, ANP32E, API5, APOBEC3B, ARHGAP11A, ARL4A, ARL6IP1, ASF1B, ASPM, ATAD2, ATF1, AURKA, AURKB, BAMBI, BCL2L12, BCL9, BIRC5, BMP2, BNIP2, BORA, BRCA1,
BRCA2, BRIP1, BRIX1, BUB1, BUB1B, C2orf69, C4orf46, C5orf34, C6orf147, CBX1, CCNA2, CCNB1, CCNE2, CDC20, CDC25A, CDC25B, CDC25C, CDC45, CDC6, CDC7, CDCA2, CDCA3, CDCA4, CDCA5, CDCA7L,
CDCA8, CDK1, CDKN3, CENPA, CENPE, CENPF, CENPH, CENPK, CENPL, CENPM, CENPU, CENPW, CEP55, CETN3, CFAP20, CHEK1, CIAO2A, CIP2A, CKAP2L, CKAP5, CKLF, CKS1B, CKS2, CMPK2, CNOT11,
CNOT6, COL9A3, CPOX, CRK, CSTA, CTDSPL2, CTSV, CYB5R4, CYP4F11, DAZAP1, DBF4, DCK, DDHD2, DDIAS, DDX11, DDX18, DDX39A, DEK, DENND6A, DEPDC1, DEPDC1B, DGKH, DHFR, DHRS2, DIAPH3,
DLAT, DLEU1, DLEU2, DLGAP5, DNA2, DSN1, DTL, DYNC2I2, E2F7, E2F8, ECT2, ENO2, ERCC6L, ESPL1, ETNPPL, EXO1, EXOSC8, EZH2, FAM111B, FANCG, FANCI, FBXO5, FEN1, FIGNL1, FIRRM,
FLJ13744, FOXM1, FTO, FZD1, G2E3, GALC, GAPDHS, GAS2L3, GGH, GINS1, GLOD4, GMNN, GPSM2, GTSE1, GUCY1B1, H1-0, H1-4, H2AX, H2AZ1, H4C3, HACD2, HAUS1, HAUS3, HAUS6, HAUS8,
HELLS, HJURP, HLA-DRB3, HMGB2, HMGB3, HMGB3P1, HMGN1, HMMR, HMMR-AS1, HRAS, HS6ST2, ID1, ID2, IER5, IFIT1, ILF2, IMMP1L, KBTBD2, KIF11, KIF14, KIF15, KIF18A, KIF20A, KIF22, KIF23,
KIF2C, KIF4A, KNL1, KNSTRN, KNTC1, KPNA2, LDHA, LINC00221, LINC00895, LOC100130476, LOC100131180, LOC100506935, LOC730101, LOC81691, LY96, LYPLA1, MAB21L3, MAD2L1, MAP3K20, MAPKAPK5, MCM10, MCM2, MCM3, MCM4, MCM5,
MCM7, MCM8, MDC1, MELK, MEST, MGME1, MIS18A, MKI67, MLLT11, MMD, MND1, MNS1, MSANTD3, MTARC1, MTFP1, MTFR2, MYBL2, MZT1, NCAPD2, NCAPD3, NCAPG, NCAPG2, NCAPH, NDC1, NDC80,
NDRG1, NEDD1, NEDD8, NEIL2, NEIL3, NEK2, NEMP1, NME1, NMU, NSD2, NUDT1, NUF2, NUP155, NUP35, NUP62CL, NUP85, NUSAP1, NXPE3, ODC1, OGFRL1, OIP5, ORC1, ORC6, PA2G4, PABPC4,
PAGE1, PARPBP, PBK, PCLAF, PCNA, PDIK1L, PFKFB3, PHF5A, PHGDH, PIMREG, PLK1, PLK4, PMAIP1, POC1A, POFUT4, POLE2, PPP1R14C, PRC1, PRR11, PRR9, PSMC3, PSMC6, PSRC1, PTENP1, PTH,
PTTG1, PTTG3P, RACGAP1, RAD21, RAD51AP1, RAD51C, RAD54L, RANGAP1, RECQL4, RFC2, RFC3, RFC4, RFC5, RFWD3, RNASEH2A, RNF166, RPA3, RRM1, RRM2, RSRC1, RUMY4, SACK1D, SACS, SAPCD2, SASS6,
SGO2, SHCBP1, SKA2, SKA3, SLC29A1, SLC3A2, SLC7A11, SMC2, SMC3, SMC4, SNRPA1, SNX10, SNX8, SPAG5, SPC24, SPC25, SPDL1, SRXN1, SSRP1, STIL, TACC3, TAGLN2, TCF19, TEX30, THOC3,
TIMM10, TIPIN, TK1, TLNRD1, TMOD3, TMPO, TMSB15A, TOP2A, TPX2, TRIP13, TROAP, TTK, TUBG1, TYMS, TYMSOS, UBE2C, UBE2S, UBE2T, UBL7-DT, UHRF1, UQCC3, USP1, VAV3, VDAC3, VRK1,
WDHD1, WDR53, WSB2, XRCC3, YEATS4, ZMAT2, ZMYM1, ZNF165, ZNF367, ZWILCH, ZWINT

Gene list: prostate cancer DOID-10283 human GSE39452 sample 485
Study: GSE39452
